Organism: Homo sapiens
Source: Enrichr library LINCS L1000 Chem Pert
Set type: genes differentially expressed after treatment with a drug or compound
Resource: https://clue.io/

Up-regulated or higher (60):
PACC1, PHKA1, BTF3P11, RPS6KB1, MAPRE3, KRT4, POLR2I, IMPDH1, TLL2, GAPDH, CCND2, ENDOU, POU3F2, CDH3, CRLF1, DYNLT3, NPM1, CAPG, WASHC3, INTS9, ATP6V0A1, CPD, PRDX2, NPY, KERA,
LIMCH1, HBS1L, ITGA4, ARHGAP19, COCH, WASHC4, BAG3, RTN3, ATXN2L, CEP76, KRIT1, PTPN6, ACSL1, FSD1, PRDM16, ARHGEF17, CHAC1, TBC1D1, PGAM1, ACAA2, CORIN, RB1, AURKA, HTR5A, DHX38,
NCR1, ARHGAP22, PATJ, CERK, MAPK1IP1L, TCP10L, RELB, ITGBL1, KCNA3, YME1L1

Down-regulated or lower (33):
- ATXN7L1 (ataxin 7 like 1)
- PLOD3 (procollagen-lysine,2-oxoglutarate 5-dioxygenase 3)
- CILP (cartilage intermediate layer protein)
- FDFT1 (farnesyl-diphosphate farnesyltransferase 1)
- GPAA1 (glycosylphosphatidylinositol anchor attachment 1)
- SIKE1 (suppressor of IKBKE 1)
- CPS1-IT1 (CPS1 intronic transcript 1)
- BRF2 (BRF2 general transcription factor IIIB subunit)
- CACNB1 (calcium voltage-gated channel auxiliary subunit beta 1)
- ATG3 (autophagy related 3)
- ABCA2 (ATP binding cassette subfamily A member 2)
- TLE1 (TLE family member 1, transcriptional corepressor)
- CSNK1A1 (casein kinase 1 alpha 1)
- BRAP (BRCA1 associated protein)
- CIB2 (calcium and integrin binding family member 2)
- EVA1B (eva-1 homolog B)
- PLXNA1 (plexin A1)
- NALF2 (NALCN channel auxiliary factor 2)
- ADAM3A (ADAM metallopeptidase domain 3A (pseudogene))
- NCK2 (NCK adaptor protein 2)
- CEACAM5 (CEA cell adhesion molecule 5)
- DYNC2LI1 (dynein cytoplasmic 2 light intermediate chain 1)
- CENPS (centromere protein S)
- CCL17 (C-C motif chemokine ligand 17)
- SSTR3 (somatostatin receptor 3)
- CLDN7 (claudin 7)
- ASMTL (acetylserotonin O-methyltransferase like)
- CLSTN1 (calsyntenin 1)
- ASAP3 (ArfGAP with SH3 domain, ankyrin repeat and PH domain 3)
- AKTIP (AKT interacting protein)
- CD84 (CD84 molecule)
- FAM184A (family with sequence similarity 184 member A)
- COPZ2 (coat protein complex I subunit zeta 2)

Gene list: CPC004 HCC515 6H-colforsin-10.0
